CRCGN011_HEPG2_24H:C18
Homo sapiens, Harmonizome dataset Carcinogenome Chemical Perturbation Carcinogenicity Signatures

maleic hydrazide 1.24 um perturbation at 24 h in HEPG2 (Carcinogenome)

Set type: small molecule perturbation
Association: gene-small molecule perturbation associations by differential expression of gene following small molecule perturbation
Measurement: gene expression by L1000 assay

Increased expression (35):
PTGS2, MCOLN1, ABCC5, SQOR, ANO1, PPARG, STIMATE, DENND2D, NUDT9, PLSCR3, ABHD6, GPER1, PPIE, FZD7, ATP11B, DMTF1, SHB, SPTAN1, F7, PCBD1, COL11A1, TNIP1, MAPKAPK5, DCUN1D4, GPATCH8,
FPGS, SLC43A1, SIRT3, ANXA6, SIGLEC15, YIF1A, CD59, P3H1, SERPIND1, BRAF

Decreased expression (30):
- ITGAE (integrin subunit alpha E)
- LDHD (lactate dehydrogenase D)
- GDF15 (growth differentiation factor 15)
- CD320 (CD320 molecule)
- IARS2 (isoleucyl-tRNA synthetase 2, mitochondrial)
- CDC20 (cell division cycle 20)
- CNDP2 (carnosine dipeptidase 2)
- ARID5B (AT-rich interaction domain 5B)
- SLC7A5 (solute carrier family 7 member 5)
- GNAS (GNAS complex locus)
- PKIG (cAMP-dependent protein kinase inhibitor gamma)
- TARBP1 (tRNA guanosine 2 -O-methyltransferase TARBP1)
- PCNA (proliferating cell nuclear antigen)
- ZMIZ1 (zinc finger MIZ-type containing 1)
- BECN1 (beclin 1)
- WASHC4 (WASH complex subunit 4)
- HMGCS1 (3-hydroxy-3-methylglutaryl-CoA synthase 1)
- CCNB2 (cyclin B2)
- ASAH1 (N-acylsphingosine amidohydrolase 1)
- MAPK13 (mitogen-activated protein kinase 13)
- RNF167 (ring finger protein 167)
- ALDH7A1 (aldehyde dehydrogenase 7 family member A1)
- NLGN1 (neuroligin 1)
- ZNF586 (zinc finger protein 586)
- DERA (deoxyribose-phosphate aldolase)
- TASP1 (taspase 1)
- LSM5 (LSM5 homolog, U6 small nuclear RNA and mRNA degradation associated)
- HLA-DMA (major histocompatibility complex, class II, DM alpha)
- SLC35F2 (solute carrier family 35 member F2)
- CHMP1A (charged multivesicular body protein 1A)
